Organism: Homo sapiens
Source: Enrichr library LINCS L1000 Chem Pert
Set type: genes differentially expressed after treatment with a drug or compound
Resource: https://clue.io/

Up-regulated or higher (25):
CEACAM5, CRABP1, CRABP2, CRIP1, CXCL8, GFOD1, HTATIP2, IGHD, KLK11, KLK6, LCN2, MGP, PCP4, PDZK1IP1, PI3, RARRES1, RARRES2, RBP1, SERPINB3, SERPINB4, SKIC8, TBL1X, TGM2, TMEM45A, TUBB2A

Down-regulated or lower (41):
- ADD3 (adducin 3)
- COQ8A (coenzyme Q8A)
- CSTA (cystatin A)
- CXCL10 (C-X-C motif chemokine ligand 10)
- CXCL11 (C-X-C motif chemokine ligand 11)
- CXCL9 (C-X-C motif chemokine ligand 9)
- CYBB (cytochrome b-245 beta chain)
- DKK1 (dickkopf Wnt signaling pathway inhibitor 1)
- DPYD (dihydropyrimidine dehydrogenase)
- DUSP6 (dual specificity phosphatase 6)
- EEF1A2 (eukaryotic translation elongation factor 1 alpha 2)
- EGR1 (early growth response 1)
- EIF5 (eukaryotic translation initiation factor 5)
- EREG (epiregulin)
- FHL1 (four and a half LIM domains 1)
- FOSL1 (FOS like 1, AP-1 transcription factor subunit)
- GBP1 (guanylate binding protein 1)
- GRB7 (growth factor receptor bound protein 7)
- GZMB (granzyme B)
- HMGA2 (high mobility group AT-hook 2)
- JUN (Jun proto-oncogene, AP-1 transcription factor subunit)
- KRT18 (keratin 18)
- MARCKS (myristoylated alanine rich protein kinase C substrate)
- MMP9 (matrix metallopeptidase 9)
- MYC (MYC proto-oncogene, bHLH transcription factor)
- MYOF (myoferlin)
- PFKFB3 (6-phosphofructo-2-kinase/fructose-2,6-biphosphatase 3)
- PHLDA1 (pleckstrin homology like domain family A member 1)
- PLAU (plasminogen activator, urokinase)
- PRR15L (proline rich 15 like)
- RAP1GAP2 (RAP1 GTPase activating protein 2)
- SAMD4A (sterile alpha motif domain containing 4A)
- SLC7A7 (solute carrier family 7 member 7)
- SNAP25 (synaptosome associated protein 25)
- SPRED2 (sprouty related EVH1 domain containing 2)
- SPRY2 (sprouty RTK signaling antagonist 2)
- STX1A (syntaxin 1A)
- TGFBR2 (transforming growth factor beta receptor 2)
- TLR4 (toll like receptor 4)
- UGCG (UDP-glucose ceramide glucosyltransferase)
- WASF3 (WASP family member 3)

Gene list: LJP005 HS578T 3H-PD-184352-0.12
